Mouse neocortex 5 months vs 30 months GSE13120 aging:334
Mus musculus, Enrichr library Aging Perturbations from GEO

Study: GSE13120
Set type: genes differentially expressed between older and younger samples
Resource: http://www.ncbi.nlm.nih.gov/geo/

Up-regulated or higher (319):
Polr2m Park7 C1qb Otub1 Aco2 Ei24 Celsr3 Fbf1 Ddn Igfbp6 Stip1 Paip2 Bsg Mapk8ip1 Arpc4 Slc17a7 Rnf44 Ly86 Grn A830039N20Rik Chst1 Qdpr Slc1a3 Gpi1 Tmod1
Kcnj10 Pkp4 Rims1 Neat1 Chd5 Pcx Cnp Arrb1 Ankrd34a Hdac11 Sptan1 Lmo3 Prickle2 Ndufv2 Rps27a Sars1 Tpi1 Grk2 Pink1 Lamp1 Mien1 Arhgap44 Gm16409 Dnm1 Itpka
Ctsd Efhd2 Adgrb1 Gstm1 Mmd Chtf8 Scand1 Pde2a Dexi B2m Clstn1 Htra1 Supt5 Pfkm Babam1 Selenop Zmiz2 Ccm2 Sh3bgrl3 Il33 Phyhip D430019H16Rik R3hdm2 Plppr2 Clstn3
Nudc Asah1 Arl6ip1 Lamtor5 C4b Dad1 Atp5f1e Cdipt Grm3 Gpr37l1 Rex1bd Tspyl1 Mmd2 Hexa Zfp385a Romo1 Jdp2 Ttyh3 Brsk1 S100a1 Ly6c1 Vamp2 Fam107a Nat14 Gripap1
Fam217b S100b Pvalb Slc2a1 Ctsz Gdi2 Acot7 Sv2b Ap2m1 Podxl2 Sgtb Apod Tomm34 Kcnb1 Dennd5a Trrap Xist Mfge8 Eif3f Ntm Scamp5 Shisa4 Tmem259 Gm19579 Tmem278
Tubb2b Pfn1 Gfap Tmem147 Gm6756 Rtraf Shfl Sfxn3 Camk2a Aip Psd Mag Tmem130 Socs5 Scn4b Dnajc15 Sez6l2 Blcap Arfgap1 Cadm1 Myo18a Abhd4 Rps27rt Insig1 Ociad2
Ndufs8 Ndufv1 Il2 Gnb1 GM19586 Prxl2b Ndufb7 Pet100 C1qc Drg1 Cdh22 Tmx2 Rpsa Gm10268 Ifitm3 Dync1li2 Trf Scd2 Rpn1 Abhd8 Retreg2 Clptm1l H2-L Cndp2 Plekhb1
Pkig Tmem160 Rpl35 Hcfc1r1 Pisd-ps1 Tmem250 Fhip2b Get3 Chd7 Unc13a Dusp26 Naa60 Gng7 Usp46 Chd3 Cyb561 Selenom S100a6 Megf8 Nrbp1 Aldoa Gcsh Rpl14 Cadm4 Aatk
Nsmf Tubb3 Camta2 Ptges3 Ftl1 Cep170b Atp1a3 Poldip3 Tcp1 Fbxo2 Arl3 Pde1b Rcan2 Pacsin2 Atp1a2 Spock1 GM20253 Emc3 Kcnab2 Mt2 Wdr7 Pltp Ddx1 Arglu1 Rpl8
Fasn Lynx1 Pla2g7 Ndufa2 Tuba1a Nfe2l1 Rpl18a Ubl7 Dner Canx Pam Hk1 Hexb Dlgap3 Ctss Wfs1 Uqcc2 Pitpnm1 Rundc3b Laptm4b Wasf1 Tyrobp Tkt Tspan5 Actr3b
Drap1 Scarb2 Tmem234 LOC100504949 Epc2 Dgkz Pisd-ps3 Rasl10b Smap2 Olig1 AW046287 Nat8l Emc10 Snx17 Rasd2 Tmem181b-ps LOC100504128 Ddb1 Prmt8 Fnta Tmsb10 Glul Rps28 Acat3 Zfp365
B230209E15Rik Cnn3 D430041D05Rik LOC630855 Ccn3 Smpd1 BC094435 Ubl3 Cd81 Adgrb2 Rps8 Mobp Cst3 Gatd3a Iqsec3 Rpl13a Atp1b2 Gm7536 Cbx3 Vti1b Cbx6 Ermn Rpl10a Tle5 Mt3
Psat1 Acat2 Plpp3 S100a16 C1qa Tmcc2 Skp1 Chga Slc39a10 Psmb3 Snrpe Ctbp1 Elovl5 Tmem50a Fam81a Ppfia3 Vim Clu Hpcal4

Down-regulated or lower (281):
Ndufa1, 1700052M09Rik, Mtx1, Rab3a, Aamp, Egr1, H1f10, Ctxn1, Dusp14, Wfikkn1, Fam216a, Psmb2, Fos, Nap1l5, Gng11, Ttr, A730091E23Rik, Basp1, Tcf7l1, Calm2, Penk, Insyn1, App, Osbp2, Rps2,
Npas4, Uqcc6, Pskh1, Atp5f1b, Txn1, 9130022E09, Parp2, Tmem14c, Hnrnpul1, Atp1b1, Fam131a, Nptn, Rheb, Atp6v1a, Cox8a, Atp5me, Psap, Hbb-b1, Arpc5l, Pmch, Dstn, Scg5, Slc50a1, Chchd2, Mat2a,
Rtl8a, Cox7a2, Slc22a16, Ppp1r13l, Sumo2, Sae1, Smarcal1, Atp5mc3, Tmem14a, Gria2, Hspd1, Tuba3a, 8430431K14Rik, Gm6402, Rtn1, Tcl1b3, Hnrnpu, Iscu, Tspoap1, Unc5d, Cfap36, Dnaja1, Stxbp2, Rpl22l1, Myl6,
Zfp692, Stx1a, Lmo4, Frs3, Hprt1, Rabac1, Tbc1d10a, Rhbdl1, Slc22a17, LOC100048552, Atp5mk, Macroh2a2, Gfra4, Pld3, Prr27, C430002N11Rik, Pabpn1, Abhd14b, Eif5a, Rpl11, Rian, Ndufb9, Erg28, Lrrc3b, Trank1,
Ca11, Ifi27, Spryd7, Lsm10, Dhx15, C230057M02Rik, Sebox, Srsf5, Rcbtb1, Pcp4, Togaram2, Dync1i2, Sf3b4, Kifap3, Ppp5c, Mapkbp1, Rplp1, Ccl27b, Psmb7, Manf, Tubb4a, Tfg, Zcchc18, Emc4, Unc80,
Eif2b1, C030009J22Rik, Hba-a2, Arpc3, Hsp90ab1, Hcn3, Ccl27al, Ndufb4, Fbxw22, Slc16a11, Ncoa7, Mat2b, Gabarapl1, Itm2b, 4930570B17Rik, Flcn, Garin1b, Zfp575, Ramac, Erh, Bex3, Rps23, Fez1, 4930578I07Rik, 1200007C13Rik,
Gpn3, Snrnp70, D2Ertd105e, Rtl8c, Snrpc, Atp1a1, Arc, Cycs, Ndfip1, Zc3h15, Ly6h, Mpc1, Cck, Pabpc4, Nr4a1, Tusc2, Tecr, Ca2, Chordc1, Atp6v0c, 1700003E16Rik, Ywhah, Cox4i1, Dctn3, Oxt,
Slc12a8, Atp2b3, Flot1, Dok7, Tspyl4, Celf3, Pkp1, Oaz1-ps, Rps7, Gm12481, Eno2, Tceal9, Fxyd7, Ndrg4, Snrpn, Prdx5, Atp6v1f, Timm8b, Asphd1, Tpra1, Rac3, Cpne6, Snx3, Bex4, Prnp,
Suclg1, Sparcl1, Camkv, LOC100505062, Gm13430, Gsto1, Nle1, Ndrg3, Gm6788, Stmn3, B3GNT1, Sema3f, Faxc, Gpm6a, Smurf1, Sap18b, Uqcrfs1, Uqcrb, Fbxl16, Depp1, Dtx3, Tspan3, Rpl17-ps10, Snca, Pfdn6,
Acadsb, Meg3, Trim46, LOC100504226, Ppia, Cox6b1, Acvr2b, Ddx17, Junb, Gprasp1, Psma4, Trappc6b, Zfp414, Coxfa4, Casp14, AI597479, Ndufa7, Fabp7, Plxnb2, Tceal3, Camk2b, Cend1, Oaz1, Gm8225, Ywhaz,
Tmem191, Slc25a4, Tmsb4x, Zranb2, Tbc1d32, Atoh8, Atp5pf, Hint1, Snhg11, Ndufb6, Gfpt2, Ndufs5, Dst, Erdr1x, Fbxl5, Sv2a, Utp4, Bex2, Avp, Eif4a2, Ptbp1, Uchl1, Ptprn, Plekha6, Slc30a4,
Rprml, Tma7, Stmn2, Snn, Gm4076, Irs4
